Gene set: NEK8
Species: Homo sapiens
Database: Harmonizome dataset LINCS L1000 CMAP CRISPR Knockout Consensus Signatures
Description: NIMA-related kinase 8. This gene encodes a member of the serine/threionine protein kinase family related to NIMA (never in mitosis, gene A) of Aspergillus nidulans. The encoded protein may play a role in cell cycle progression from G2 to M phase. Mutations in the related mouse gene are associated with a disease phenotype that closely parallels the juvenile autosomal recessive form of polycystic kidney disease in humans. [provided by RefSeq, Jul 2008] (NCBI Entrez Gene Database, 284086)
Link: https://ncbi.nlm.nih.gov/gene/284086
Set type: gene perturbation
Association: gene-gene associations by differential expression of gene A following perturbation of gene B
Measurement: gene expression by L1000 assay

Increased expression (250):
MB, AMIGO2, SLC25A13, DLK1, PCNA, BIN1, TNNT1, GMPR, ENPP1, CST7, ATP8A1, PDZK1IP1, VCAM1, BASP1, LSM5, CAPN3, RPS4Y1, SMAD3, LDOC1, VEGFA, S100P, H2AX, PKM, CTSW, TSPAN4,
SLC7A5, TFF1, CKM, CCL5, PDLIM5, C2CD5, ODC1, LAPTM4B, QPRT, PYCARD, TARP, TMEM158, PLEK, CX3CR1, ABCC4, LAMP5, TEX10, TMOD1, SLC75A1, EFHD2, QPCT, WT1, ENO3, MICAL2, ALCAM,
NKG7, TCTA, TLE4, SLC25A11, AMMECR1, CDC20, TNNI2, ZBTB18, MAD1L1, CCL4, LYZ, HBD, SPEN, CGA, LCN2, PLXNC1, MICU2, PPBP, PHLDA2, MBOAT7, PUDP, PHTF2, GATA6, SCG5, MRPL57,
IL6R, KLK6, LMNB2, APMAP, AKR7A2, FLNC, TFF3, TTC38, PSTPIP2, TYROBP, ENC1, EIF3B, MMP1, ACTA1, MBL2, SNCA, LDB3, NSDHL, QSOX1, HSDL2, DEGS1, GPR137B, PCP4, RTN2, GRAMD4,
MYH2, MLPH, CST3, NT5DC2, NANOG, SUV39H1, CERK, NBEAL2, GNG10, CD8A, MEIS1, HIC2, MOSPD1, PACSIN3, REC8, MYBL1, HSPA6, KIAA0930, SMC1A, MYRF, RNF43, KLHL2, FBP1, PAEP, SLCO4C1,
NPTX1, HOMER3, MGRN1, ALAS2, PMEL, EGR3, MARCKSL1, TNNC2, MFAP3L, TBL1X, GSTT1, MDK, TST, CALB1, SEC16A, YTHDF1, SLC6A8, NUCB1, SRGN, DGKZ, HS2ST1, MIPEP, P4HA1, MYO1F, TCN1,
SCAND1, RAP1GAP2, HCFC1R1, INTS1, ZBTB20, TGFB1, GRWD1, PHLDA1, NADK, SPCS3, MRPS2, CHFR, EML3, BCL2L1, ZMYM2, SMARCD3, MIOS, DACH1, SLC35D2, GZMK, HAUS3, PF4, SPON2, KEAP1, ATP2B1,
UPP1, STAB1, MYL2, CDC42EP3, SMG7, PDGFD, RANBP1, RHOB, SLC2A1, NUDCD3, SACS, ABCA2, RNF19B, TBC1D4, LY6E, TPP1, STX3, ZNF185, SLN, NSG1, POLD2, GNLY, HAUS7, RANGAP1, PYGB,
SAMSN1, UGCG, DVL1, FEN1, KCNE4, TMX4, DNAJC12, CKMT2, UBR4, DNAJB14, AKT1, CPB1, SLC37A4, REX1BD, ARMCX6, DNAJC15, RAB1B, MYBPC2, PIK3CD, HK1, COG2, EFNB2, AVL9, ARPC4, PPP1CA,
CKS2, HAL, NUP210, GYG1, PRF1, RRS1, CYP51A1, NELFB, RPIA, DCLK1, LY86, DNAJA3, IFRD1, ATG2A, GADD45G, TRRAP, PACSIN2, COMP, ADCY9, ADO, MCUB, TNFSF13, GINS1, LIPG, H2AZ1

Decreased expression (250):
EMP1, RGCC, HACD3, GNAS, ME2, FABP4, MGP, PCDH9, ID3, NCK1, TNFSF10, ITGA6, TFPI, COL15A1, CRK, ID1, AKR1B10, RBMS1, RAI14, CAV2, PMAIP1, IFT57, GLUL, SDC2, CLEC2B,
LAMP3, CTSZ, ADH1B, SOX11, EXOC5, SCGB1A1, CYP26B1, DLST, SPARCL1, CHEK1, AKR1C3, CDC42, A2M, S100A2, YIPF5, BTG1, ZBTB35, TBC1D31, RBBP4, PDE4B, UBR5, LTF, DRC9, ATAD2, DCHS1,
CAPRIN1, CLCA4, GIMAP6, TSC22D1, LCP1, EMC2, SPTBN1, ANXA1, CYP4B1, TAF9B, ACTA2, SIX1, UBXN7, CLDND1, AZIN1, GLTP, AKR1C2, TCF4, SELL, CAV1, DEPP1, RHOBTB3, ALDH1A1, FZD6, BAALC,
EDN3, LAIR1, FABP5, MREG, CHI3L2, RAB1A, CD59, ZNF207, KIF20A, MAOA, SCARB2, WNK1, AKAP12, CTNNA1, EMP2, ATF3, CHPT1, NPM1, MT1M, POU4F1, ADA, CD34, SPA17, CSRP3, ALDH5A1,
FKBP5, SLC26A2, ABLIM1, SRSF1, EGFL6, EIF5, AP1S1, IFNGR1, CHRDL1, LRP4, CSGALNACT1, CXADR, CD99, RDX, FNDC3B, NRN1, CRABP2, IL6, MED6, PLPP3, HNRNPA0, CFH, GARS1, TRAM1, SPRED2,
ADAM10, LGALS13, HEBP2, MBD2, RTN4, CD164, ATP6V1C1, SERPINA3, ADD3, ZFP36L2, LPAR6, CNN3, PTPRZ1, SRP72, KRT5, TM4SF1, LEPROT, DLAT, MFAP4, LHFPL6, ANXA2P2, RSL1D1, POU2AF1, PAPSS1, CCL14,
FGFR1, MEOX2, PCSK5, AGPS, GPATCH8, LMAN1, ASPH, PON3, IL6ST, COG5, MCL1, YBX3, PRRX1, IL13RA2, MARCHF7, LAMA4, TFAP2C, SLC4A4, MMP7, ZNF281, DAP3, ZMYND11, LIMCH1, CXCL5, CLDN5,
AOC3, TMEM100, ARL1, SSX1, SLC35G2, CASP7, ERAP1, RNF14, CD58, ADGRF5, TCP1, TXN, ITIH5, TSPAN7, CMAHP, NUDT9, CYP1B1, CANX, MARCO, TFRC, AKR1C1, ZWILCH, IQCK, TLR4, TMEM135,
TMED9, CFAP20, ZBTB16, CNOT8, SNAPC3, SHC1, SERINC1, KPNB1, RAB23, CLEC3B, SERTAD2, EIF2AK2, IFI16, DNTT, KLF6, TM4SF4, SNAP25, MYO1B, MECOM, ANGPT2, AKIRIN1, SELENOP, MSX1, RNFT1, ZEB1,
FOXJ3, GABRP, RETREG1, PCBP2, MRPS18B, PLEKHA1, IFI44, IL27RA, SPARC, PWP1, DCTN4, ERG, POLR2K, ZNF423, ARHGEF6, SLPI, ABHD3, B4GALT6, CETN3, ARID5B, FABP7, CCN2, RANBP9, PDZD2, AHNAK
